Gene set: ITGAE
Species: Homo sapiens
Database: Harmonizome dataset LINCS L1000 CMAP CRISPR Knockout Consensus Signatures
Description: integrin, alpha E (antigen CD103, human mucosal lymphocyte antigen 1; alpha polypeptide). Integrins are heterodimeric integral membrane proteins composed of an alpha chain and a beta chain. This gene encodes an I-domain-containing alpha integrin that undergoes post-translational cleavage in the extracellular domain, yielding disulfide-linked heavy and light chains. In combination with the beta 7 integrin, this protein forms the E-cadherin binding integrin known as the human mucosal lymphocyte-1 antigen. This protein is preferentially expressed in human intestinal intraepithelial lymphocytes (IEL), and in addition to a role in adhesion, it may serve as an accessory molecule for IEL activation. [provided by RefSeq, Jul 2008] (NCBI Entrez Gene Database, 3682)
Link: https://ncbi.nlm.nih.gov/gene/3682
Set type: gene perturbation
Association: gene-gene associations by differential expression of gene A following perturbation of gene B
Measurement: gene expression by L1000 assay

Increased expression (249):
TYMS PLAAT3 KRT7 RELB TSPAN12 PEG10 SDC2 GAPDH TUBA1A SSBP2 KRAS PITX3 GJA1 DNM1L MGP TM4SF1 KRT19 AGR2 KCTD12 RHOBTB3 SQLE MELK FAM13A IPO13 FADS1
ADIRF SIDT2 STUB1 CHGB ADAMTS1 EPS8 NPTX2 CDC42EP3 EMP3 GNG11 GNAS CD9 INPP5A ACOT9 SERPINF1 MATN2 SC5D ACAT2 SMAD7 DDAH1 MID1 TFPI2 IFI30 PLD3 PAEP
VOPP1 LAMB1 ANGPT1 SLC20A1 DACH1 NR2F1 CHKB UCHL1 SPR NOTCH2 LGALS3 ZDHHC6 CYP1B1 GRB14 DYNLL1 PCDH9 CCNF NUSAP1 TGM2 IFT57 ALDH7A1 RHOB EOGT AXL ODAM
PRKACB STRAP CD320 CCL19 HS2ST1 SPINK1 CDR2L MAOA TIMM22 PGAM1 COL9A3 APLP2 SWAP70 SEPTIN11 TUBB6 DEPP1 PLA2G2A VCAN SLC38A1 ARHGAP6 PIEZO1 PAPSS2 FARP1 SERPINI1 BEX1
DVL3 SFXN3 VPS13C REG1A KCNK3 ABCA3 SECISBP2L MDFIC TGFB1I1 TYMP KANK2 LAMP3 SRPX TENM3 CRYM NDNF PROM1 SERPINA1 ODC1 ADAMTS3 CAST LMO3 CCNB2 TBC1D16 TACC3
HMOX1 PDGFA DNALI1 RGS5 MAPKAPK2 CFP MAGEA3 GSE1 TIMP1 NPY MMD SCRG1 DAZAP1 SPAG6 LGALS1 CDKN2C CCDC47 WASF1 ICAM2 YLPM1 TIMP4 GALNT14 GSPT2 CHD4 CHI3L2
TGFBI ELAC2 TMT1A SMAD3 WNK1 COL16A1 QPCT PCCA COL6A1 ARL4A SGCE PLBD1 EPHB2 TRIM22 SPATA20 ENC1 P3H4 MACIR CYP27B1 CLDN5 HPCAL1 PF4 TCEAL9 CHMP4A MB
C7 SFRP1 LHFPL6 PLTP PDGFD SPRY4 CRTAC1 COL6A2 CORO1B BICC1 ZNF302 PTP4A2 EFR3A S100A10 CXCL13 PIAS2 SMC1A NFIB DRAM1 FGFR1 THSD7A WDR7 CHST7 MNS1 OLFM4
PPP1R14B CCND1 APOD LMNB1 IARS2 LOC283683 SRSF4 SFTPC NRGN FASN TP53I3 GALNT10 PIK3IP1 NUDT11 CDH17 TRIM37 ESPL1 SH3GLB1 CTSA POLG2 REXO5 PFKM CMAS TGFB1 SOBP
HNRNPA2B1 NBEA SHCBP1 CTSZ ST18 SEZ6L2 ROCK1 SCNN1A ADD3 REG1B REXO2 LIMS1 NR2C1 P3H1 MECOM PPP3CA AMDHD2 DEFA5 CRH PHIP TAF15 SCG5 SNX13 CYP51A1

Decreased expression (250):
PI3, S100P, PRDX2, NIBAN1, CSTA, CA2, NFATC3, FGF13, HAL, SPRR1B, S100A7, RNF167, PHLDA1, LY6D, CST7, F2RL1, H1-0, BAMBI, ARG1, DEFB1, SLPI, BBOX1, HACD3, ABHD6, ZNF652,
KRT6A, ITGAE, CXCR4, GALNT12, DKK1, AQP3, KRT1, SERPINB3, EIF5A, CALML3, COL1A2, GBP1, AKR1B10, GPR65, NPIPB3, ABCG1, CLIC5, ALOX5AP, CTSG, KLK10, IL1RN, PTPRZ1, FXYD3, CAB39, KIF5C,
HPGD, LTF, SERPINB4, CCNB1IP1, CXCL8, SPINK5, FRZB, ANXA1, MMP12, SPRR1A, TFAP2C, JAG1, DYNLRB1, SLC26A2, EHF, RGS1, PYCARD, ELANE, RGCC, DSG1, GZMA, EGR2, TUBB2A, CASP2, SCD5,
MPHOSPH8, S100A8, SLC47A1, SPRR2B, DENND1B, COG7, ZNF91, SLC18A1, RFC5, S100A9, ACKR3, CLTB, IER2, FIS1, PDZD2, FZD10, ARHGAP15, LST1, PADI2, KLK13, KLK8, TRIM14, SCAND1, RCAN1, MS4A3,
KRT16, PIGP, KRT10, IFITM1, CALML5, DNAJA3, GUSBP3, ABCG2, CAPN3, ALDH5A1, NAB1, EIF1AY, TRMT2B, IDO1, MCL1, CHI3L1, RASGRP1, SRD5A1, LCN2, ATP8B1, ARAP2, AMPD3, DEFB4A, CORO2A, KYNU,
LCP2, NDUFB1, GBA3, PLN, SERPINB2, HOMER3, ACP6, LGALS13, IKBKE, PRTN3, MBOAT2, KDM5D, SIRT3, TRIM16, LITAF, TIMM9, ITGAM, ESR1, PCSK1N, COA3, BPHL, KMO, SLC2A5, MNDA, SLAMF7,
LSM5, FGFBP1, KLK11, DUSP22, AK4, PSAT1, ZHX2, MYL12A, GRB7, SPP1, TMOD1, HSPA1A, SLC6A14, ANKFY1, FMO4, GSAP, RNF5, LRIG1, RPS26, KLK7, DAZAP2, EDEM3, CPA3, LORICRIN, NKX2-2,
HBB, PRKCB, HLA-DQA1, PLEKHB1, RPL36, UGCG, ARNT2, FARSA, CD2, GATC, RPL26L1, GATA3, THBD, PRRG4, KLF5, IL2RB, KRT2, PDZK1IP1, FAM162A, MAGT1, RSL1D1, PPID, CEACAM6, CD53, MME,
LRRC15, BCL11B, ZKSCAN1, ZNF512B, GALNT3, CDS1, FBLN5, MYB, GPR171, DNAJB9, DSE, TARP, SNHG32, PFDN4, CEACAM1, RLN1, SLC16A1, IL7R, PAH, GABARAPL2, UXT, FOXO1, ORM1, FPR3, TMEM14A,
ESRP1, HPD, CLDN8, APEX1, KRT6B, IFI27, SLC15A2, ADNP, ANXA3, COL3A1, HBD, EPAS1, FMO1, CFDP1, ALDH3B2, PLP1, MIS12, GIMAP4, ANK3, PAK1, MIA3, CAV2, AOPEP, CLCA2, PTPN22
